Organism: Homo sapiens
Source: Enrichr library Gene Perturbations from GEO
Set type: genes differentially expressed after knockdown, knockout, mutation or overexpression of the named gene
Resource: http://www.ncbi.nlm.nih.gov/geo/

Up-regulated or higher (314):
UROS, HLA-DPA1, CD151, MAPRE1, HDAC1, EIF4G2, TMSB4X, LPP, VCL, SLC16A3, GHITM, ITPR3, DNAJB11, S100A10, SHC1, GCN1, FAM177A1, REEP5, IQGAP1, PSMC1, PGRMC1, YWHAZ, FLNB, ITGA3, MYL6,
NFE2L3, PSMA1, FLNC, COPS4, SRSF1, UBE3C, PDGFC, TUBA1A, TBCB, COX4I1, TARS1, MYL12A, EFHD2, HSD17B12, F2R, RDX, MAP7D1, RAB22A, TMED7, HLA-A, PELO, IL6, MDH2, LRIG1, DKC1,
SLC31A2, ARCN1, SUZ12, MSH3, TFDP1, ATP5F1A, SEC61A1, E2F7, ATP1A1, ARL6IP6, PTS, RAB34, SCARB2, CAV2, PRDX1, EHD1, HNRNPD, PPT1, TIMP2, HBEGF, PLS3, TMA7, SLC39A1, NPM3, B2M,
PJA2, TOR1B, SLC2A1, CCN1, RUSC1, F3, PCBP1, PPP1R18, DEGS1, TOMM20, HLA-DRB4, HSPA8, ARPC5, RCN1, NDRG1, DDX21, COXFA4, B4GALT5, CTNNA1, RPS2, MALSU1, METAP2, TPI1, CCT8, EMP3,
PSMC2, CAB39, TMEM123, IL24, EMP1, CLIC4, MANF, HSPB1, CAVIN1, LRRC74BNL, RPSA, CDCA5, GTF3A, CCR6, DR1, SGCE, PSMD14, CD44, ISG15, SEC22C, AKR1D1, IFIT1, ORC6, ACTB, ARL2BP,
CYP1B1, MAPKAPK3, IFNGR2, POMP, RPS14, FNDC3B, CCNI, HLA-B, PRMT3, DRAP1, LGALS1, ARHGEF2, PLAUR, SLC20A1, ADGRF5, S100A3, ANAPC13, RALA, KRT19, C4BPB, PALLD, DSTN, LMNB2, CUTA, HINT1,
PSMD2, ENOPH1, TMED2, NPC2, SNRPG, THBS1, GNB1, VDAC1, MGST3, ANXA2P2, KCTD3, HLA-DMA, SDCBP, ENC1, DDIT4, CALM1, KDELR1, LDLR, DYNLL1, YWHAQ, AKT1, TPT1, ERRFI1, PSMC3, PCNX4,
NIBAN2, THAP12, HSP90AA1, SLC52A2, EIF4A1, LSM14A, ZNF674, GBP1, IER3, IL1A, LDHA, PGM1, SOD1, ASAP1, S100A4, EEF1G, GDI2, ACAT1, PARP1, MRPS22, PSMC5, CENPK, COL13A1, GJC1, HLA-DRB6,
CNN3, TCAF1, RHOC, EPDR1, IGFBP4, COX8A, ACLY, CDK2AP1, DCBLD2, PPP1CC, PRDX4, SRSF6, TMED5, RHOA, MMD, NONO, RRP7BP, TRAM1, TMEM14B, HLA-H, ANXA1, PSME2, CNDP2, THOC7, STC1,
BCAR3, YWHAH, SET, SEC61B, EBNA1BP2, SLC16A12, NARS1, NT5E, GLO1, PRNP, KCTD20, G3BP2, RPL13AP3, CFAP418, RPL15, CHMP4B, LRP10, SARAF, PUF60, LASP1, ATP1B1, RPL11, JUND, STT3A, CPNE3,
PPP1R14B, BOLA3, MMADHC, TRIP13, H2AZ1, RAI14, CCND3, SUMO3, HPCAL1, ALCAM, TMSB10, VIM, ZFP36L1, TGFBR2, BNIP3, TSPAN9, HMGN4, ATP6V1F, ROCK2, PRDX6, PDHB, RPS23, ACTG1, UAP1, PABPC1,
NCKAP1, WDR1, CLIC1, RN7SL1, ANXA5, CHST15, ACADM, IPO11, ACTN1, PARK7, LIPA, TRIM8, CEMIP, SNRPA1, CDC23, RHOBTB3, LOC644936, NUCKS1, PRC1, RPLP2, SERTAD2, CDK6, BTN2A1, HLA-DMB, CMC2,
HLA-DRA, MAPK6, CNIH1, FXR1, RACK1, VPS29, VBP1, HSPA9, TSPAN3, GAPDH, PCNP, ATP6AP2, TMX1, TGFBI

Down-regulated or lower (286):
RAC1, RPS11, EIF3H, TRMT5, RBM22, RPL39, LIMA1, MDH1, CEBPB, RPL31, GTF2A2, RPP21, CARM1, MYADM, ANP32B, SNHG32, TAGLN2, URM1, MORF4L2, RNASET2, RPS17, EIF4A3, ATP2A2, GTF2H5, LSM2,
WWC1, RPS27A, RPS9, RPS16, PIK3R2, OST4, GNG10, CKS2, PUM3, ELOC, ARL2, DIMT1, AURKA, UBB, RPL30, UBE2A, COX6B1, SNHG1, CLINT1, BTG1, IGFBP7, NUP85, ZFAS1, RPL35A, METTL5,
ZMPSTE24, RPL3, IARS2, RPS27, SMS, FARSB, CCNA2, EIF4H, RPL36AL, MRPL36, TSPO, RPS19, PLAU, PTPMT1, ATP5F1EP2, COPS7A, LCN2, TIMM23, PITX1, DAZAP2, CISD1, RPS13, RAB5IF, CIAO2A, PSMG2,
RING1, RPL37A, DAAM1, RPL13AP20, SH3GLB1, SDAD1, DDX39A, TYMS, AHSA1, SNX5, ATP5MF, ZFAND5, MCM3, CAP2, EZR, WDR45B, RPL7A, CCNB2, TNFRSF21, CPOX, DNAJA1, RPS3, SLC25A6, TIMCC, RTN4,
SF3B5, HSPH1, MCM6, TMBIM4, RPL38, YBX3, SLC25A3, ZNHIT3, SRSF9, NDUFS5, SDHAF2, MED20, BTBD1, CRIM1, RNU6-15P, TMEM126B, CDC20, RPS15A, RPL24, COX7C, RAB32, PTTG1, SNHG5, GNG11, STX3,
CXCL1, MYC, ERH, HMGN2, MIF, RPS20, CKS1B, SLIRP, SNX3, GTF2E2, CHSY1, PLAC8, DDT, ATP5F1B, SHISA2, MRPS18C, CDC37, MRPL22, PTEN, NDUFA3, RRP15, SNHG6, NSMCE4A, CSTB, CRIPT,
POLE4, ETFA, EEF1A1, SRSF5, TUFT1, NIF3L1, STT3B, IMP4, GNPDA1, VEZF1, RNU6-1, NOL7, FAU, EIF3L, RPL10A, TOMM7, ROMO1, BANF1, IMPDH2, PPA1, TRMT112, TACSTD2, ABHD17C, EIF3E, IFI27,
ACO1, CD2AP, TIPARP, KRT80, NCOA7, SERPINE1, RPL35, EXOSC3, RPL13A, TMEM158, MARCKS, TK1, RTRAF, ATP5MG, EIF4A2, OAZ1, TM4SF1, RPS8, RPL17, SDHB, NDUFA8, ATL3, LITAF, DDX24, CKAP2L,
VMA21, MTCH1, TXNRD1, ACP1, RPSAP9, LSM3, PABPC4, NDUFB6, RPS26P11, RPL4, PSME3, RPL5, DENR, ENO1, CSNK2B, DKK1, RPL18, SDHD, TMEM109, HNRNPR, DDA1, AZIN1, IER5, ATP5MC1, NFKBIA,
ADRB2, MYH9, NCEH1, ANXA2, RPL9, RPL12, RPL19, KPNB1, GBE1, SNRPF, COX6C, UBA52, MRPL51, LSM5, ATP6V1D, SCO1, AHCY, EIF3M, MT2A, TUBA1B, PRICKLE4, UQCRFS1, ASNSD1, HPRT1, PET100,
CAV1, BASP1, EIF3G, GNS, TOMM70, RPS18, RPL13AP5, RPS29, PBDC1, TIMM10, CALM3, MRPS17, RPL41, TXNIP, NDUFB11, FBXO33, MCM7, PIGY, NDUFB2, TFPI, LYN, COX7A2, RPL32, PTTG3P, PPP6C,
RPS4X, TOMM6, RPS5, TMEM258, AURKAIP1, MED6, ATP6V1B2, ALDH9A1, SLC7A5, CDCA7, CENPB

Gene list: ZMPSTE24 KD human GSE41799 sample 3022
Study: GSE41799
